Organism: Homo sapiens
Source: Enrichr library Sciplex Drug Perturbation Signatures 2025
Set type: genes differentially expressed after treatment with a drug or compound
Resource: https://jaspar.elixir.no/

Up-regulated or higher (500):
AARS1 AATF ABCC1 ABTB3 ACACA ACACB ACTG1 ACTN4 ACTR10 ADNP AGO2 AKR1B10 AKR1C1 AKR1C3 ALCAM ALDH3A1 ANXA1 ANXA11 ANXA2 ANXA4 ARB2A ARHGAP21 ARHGAP32 ARMH3 ASAP2
ASPM ATE1 ATG7 ATL2 ATM ATP1A4 ATP9A AURKA AUTS2 AVEN B4GALT4 BARD1 BAZ1B BCAR3 BCL2L1 BDP1 BFAR BIRC6 BMAL2 BRCC3 C1QBP CAAP1 CAMSAP2 CANT1 CAPZA2
CAPZB CARD8 CARHSP1 CCDC18 CCDC57 CCND1 CCND3 CCNI CCT3 CCT5 CCT7 CD24 CD81 CEACAM6 CELF1 CELSR1 CENPF CENPK CENPP CEP112 CHMP2A CLEC16A CLIP1 CLN6 CLSTN1
CMC1 CMIP CNN2 CNOT6 COG5 COL18A1 COPS6 CORO1B CPEB2 CREB1 CREBBP CSGALNACT1 CST3 CTBP2 CTDSPL2 CTNNA3 CTNNB1 CTTN CUEDC1 CUL2 CUX1 CYRIB DAND5 DARS1 DBF4B
DCBLD2 DDB1 DDX50 DDX6 DENND5B DEPDC1B DGUOK DHCR7 DHRS7B DIS3L DNA2 DNAH14 DNM2 DTNB DYNC1LI1 DYNC1LI2 DYRK1A EDN1 EEF1A2 EFNA5 EIF3B EIF3H EIF3I EIF4B EIF4G1
EIF4G3 ELF3 ENAH EP300 EP400 EPB41L1 ETFB EVA1C EXOC6B EXOSC10 FADS2 FAM120C FAM177A1 FAM222B FAM81A FANCI FBL FBXO17 FBXW8 FGFR1 FGFR4 FLII FLNB FRMD8 FTH1
FTL GABRB3 GALNT1 GAPDH GATA3 GATAD2A GBE1 GCLC GCLM GEMIN5 GFOD2 GIGYF2 GINS1 GNAQ GNAS GNB1 GNL2 GPATCH1 GPATCH2L GPR107 GPRC5A GPS1 GRAMD1B GRHL2 GTF2A1
GTF3C5 H3-3B HAUS1 HECTD4 HIBADH HM13 HMGA1 HNRNPK HNRNPUL1 HSP90AA1 HSPB1 HSPBP1 HUWE1 ID3 IER5L IFT56 IGF2BP1 IL1R1 INO80 IQGAP2 ITCH ITGB1 ITPA ITPR3 JARID2
JUP KANK1 KCTD2 KCTD20 KDELR2 KDM2A KDM6A KEAP1 KIF16B KIF2A KIF3B KMT2A KMT2C KRT18 KRT8 KRTAP11-1 LAMA5 LAPTM4B LARP4 LDHA LGALS1 LIMD1 LIN52 LMBR1 LRCH3
LRIF1 LRIG1 LRPPRC MACF1 MACROD2 MAML3 MAP3K14 MAP3K3 MAP4 MAPK1 MASTL MAVS MED13L MELK METTL15 METTL8 MFSD6 MGME1 MGRN1 MIA2 MISP MKI67 MMS22L MPHOSPH10 MRE11
MRPL12 MRPL13 MRPS5 MSH2 MTA3 MYBBP1A MYO19 MYO1B MYO1E MYO5C MYT1 NACA NCKAP1 NCOA3 NCOR2 NEDD4L NEDD8 NEIL3 NFE2L1 NQO2 NR2F6 NR4A2 NRCAM NSD2 NSD3
NSMCE1 NTPCR NUFIP2 NUP107 NUP160 NUP54 NUP62 NUP98 NXN OSBPL3 P4HB PABPC1 PACSIN2 PAFAH1B1 PAFAH1B2 PAIP2 PARD6B PARN PAWR PCBP2 PDLIM5 PDXK PDZD8 PFAS PFKP
PFN1 PHACTR4 PHC3 PHLPP1 PIBF1 PKM PKN2 PKP4 PLD5 PLOD2 PMEPA1 POLA1 POLR1A POTEF POU2F1 PPA1 PPFIBP1 PPIB PPP3CA PPP4R3B PRR11 PRRC2A PSMA3 PSPC1 PTGES2
PTGES3 PTMA PTPN11 PTPN9 PUM1 PUM3 QTGAL RAB10 RAB6A RABAC1 RABGAP1 RAD18 RAD23A RAD51B RARB RBFOX2 RBM47 RFC2 RFT1 RGS17 RHOC RNF111 RNF167 RPAP3 RPL12
RPL29 RPL36 RPL37A RPL4 RPL5 RPL8 RPLP2 RPN2 RPS11 RPS17 RPS18 RPS2 RPS20 RPS23 RPS27 RPS6KC1 RRBP1 RREB1 RSBN1L RUSC2 S100A10 S100A4 SAPCD2 SATB2 SCAF8
SCAMP2 SCARB1 SCFD2 SCLT1 SDC1 SDF2 SDK2 SEL1L SELENOF SENP6 SEPTIN7 SEPTIN9 SERTAD2 SETD2 SETD5 SFXN1 SFXN5 SGCE SGPP1 SH3RF2 SHC1 SIN3A SKAP2 SLC11A2 SLC12A6
SLC20A2 SLC2A6 SLC38A9 SLC39A6 SLC4A2 SLC7A11 SLC7A5 SLCO3A1 SMC3 SMG6 SMIM44 SON SPATS2L SPICE1 SRPK2 STAM2 STAT1 STX8 SUCLG2 SUMO2 SUPT5H SYNJ2 TAF15 TAF1D TANC2
TCF20 TCF7L2 TEAD1 TESC TFDP1 TFE3 TGFB1 TIMD4 TJP3 TM4SF1 TMEM120B TMEM131 TMPO TMSB4X TOP1 TOP2A TPI1 TPM4 TPX2 TRIM44 TRIM56 TRIR TRNT1 TTC27 TUBA1B
TUBB TUBB4B TUBG1 TUFM UACA UBAC2 UBAP1 UBAP2 UBASH3B UBB UBE2E1 UBE2O UBE2R2 UBL4A UBQLN1 UBXN2A UCHL5 UGDH UQCC3 UQCR11 USP1 USP14 USP48 USP9X VAC14
VCP VDAC2 VPS51 VPS72 VRK1 VTA1 VTI1A WDHD1 WIPF2 XIAP XPC XPO1 YAF2 ZBTB35 ZBTB4 ZC3H13 ZC3H18 ZFYVE9 ZMYND8 ZNF106 ZNF292 ZNF592 ZNF787 ZRANB3 ZSWIM5

Down-regulated or lower (500):
ABCC4, ABHD18, ACAD10, ACBD6, ACTN1, ADCY8, AFF4, AFG2A, AFTPH, AGAP1, AGR2, AHI1, AKAP10, AKAP12, ALDH1A1, ANAPC7, ANK3, ANKRD28, ANTXR1, AOPEP, APP, ARFGEF1, ARHGAP24, ARHGAP26, ARHGAP35,
ARHGAP5, ARHGEF28, ARHGEF3, ARID1B, ARID2, ARMC1, ARPC2, ASAP1, ATF7IP2, ATOSA, ATP11C, ATP1B1, ATXN1, ATXN3, BABAM2, BAIAP2L1, BASP1, BCAS1, BCLAF1, BICC1, BICD1, BLTP2, BLVRB, BMP6, BMPR1B,
BPTF, BRAF, BRCA1, BRD4, BRIP1, CA12, CACNA1D, CAMK1D, CAMK2D, CASK, CAVIN1, CCDC47, CCDC91, CCT6A, CDC123, CDC27, CDC42BPA, CDC42BPB, CDK19, CDK6, CFH, CFLAR, CHD7, CHD9, CKAP5,
CLU, CNNM2, CNOT1, CNTLN, CNTN1, CNTNAP3B, COL4A5, COP1, COQ10B, COX5A, CP, CPLX2, CREB3L2, CRIM1, CSNK1D, CSPP1, CTNNA1, CTNND1, CUL5, CXXC1, CYP24A1, DAPK1, DCAF6, DDB2, DDIT3,
DDX23, DENND1B, DENND4C, DESI2, DHRS3, DHX32, DHX57, DICER1, DIS3L2, DNAJC10, DNAJC2, DNMT3A, DOCK4, DPYSL2, DRC8, DST, DSTN, DYM, ECE1, EFL1, EGFR, EGLN1, EHBP1, EIF3A, ELF2,
ELP3, EML2, ENSA, EPB41L4A, EPC1, EPS8, ERC1, ERC2, EREG, EXOC4, EXT1, FAM107B, FAM168A, FBXO11, FBXW11, FBXW7, FCGBP, FCHO2, FGA, FGB, FGD6, FILIP1, FMNL2, FNBP1, FNDC3A,
FNDC3B, FOSL1, FOXJ3, FOXK1, FOXP1, FTO, GALM, GALNT15, GAREM1, GCNT3, GFPT1, GNE, GNG12, GOLGA4, GPATCH8, GPCPD1, GPD2, GRAMD1A, GRB10, GRN, GSE1, GSK3B, HADHB, HDAC8, HDLBP,
HGD, HIF1A, HIP1, HLTF, HOMER2, HP1BP3, HSP90B1, IARS1, IBTK, IFT74, IGF1R, IGF2BP3, IL13RA1, IMMP2L, INPP4B, IRS1, ITGA3, ITGAV, ITPR2, JMJD1C, KANSL1, KAT6A, KATNBL1, KDM3B, KIAA0319,
KIF13B, KIF1B, KIFC3, KMT5B, KRT7, KRT81, KSR1, KTN1, KYNU, LASP1, LATS2, LGALS12, LGALS8, LGR4, LIMCH1, LIMS1, LINGO2, LMAN1, LMF1, LMTK2, LPGAT1, LPP, LRP10, MAN2A1, MAP1B,
MAP3K2, MAP4K4, MAP7, MBOAT7, MDM2, MDN1, MEF2A, MEIS2, METAP2, MGLL, MICU1, MKLN1, MORF4L1, MPRIP, MSRB3, MTMR10, MTUS1, MUC5B, MYADM, MYO1D, MYO9A, MYOF, NAA25, NACC2, NAMPT,
NBEA, NBR1, NCAPG2, NCEH1, NCOA7, NEDD9, NF1, NFE2L2, NINL, NPEPPS, NRG1, NSMCE2, NSMCE4A, NT5C2, NTN4, NUBPL, OGA, OLA1, OSBPL10, OSGIN2, OXSR1, P4HA1, PACS1, PAK4, PANK3,
PAPPA, PARD3, PARD3B, PATJ, PCBD2, PCCA, PCDHB16, PCLAF, PCNX2, PCSK5, PCYOX1, PDE1C, PDE4B, PDE4D, PDE8A, PERP, PGAP2, PHF20L1, PHF21A, PHLPP2, PIGN, PIK3CB, PIKFYVE, PITPNC1, PLA2G4A,
PLAAT3, PLAUR, PLCB4, PLD3, PLEC, PLPP1, PLXNB2, PMM2, POC1B, POGZ, PPM1B, PPM1G, PPP1R13B, PPP2R5E, PPP4R2, PRDX1, PRICKLE2, PRKCSH, PRSS23, PRTG, PSMD5, PSME4, PSMF1, PTBP2, PTBP3,
PTCD3, PTER, PTGR1, PTK2, PTPRK, PTPRM, QKI, R3HDM2, RAB27A, RAI14, RALGAPA2, RANBP17, RAPGEF2, RARRES1, RB1CC1, RBFOX3, RBM33, RC3H1, REL, REV3L, RFX3, RHOBTB1, RHPN2, RIOK3, RNF145,
RNF19A, RNF213, RNPS1, ROBO1, RORA, RPL11, RPL15, RPL23, RPL23A, RPL30, RPLP0, RPS14, RPS16, RPS19, RPS28, RPS6, RPS6KB1, RPS8, RPSA, S100A6, SANBR, SCAI, SCD, SCN9A, SEC22C,
SEMA3A, SEMA4B, SERINC5, SERPINB6, SERPINE1, SFTPA2, SH3RF1, SHANK2, SHTN1, SIK2, SIPA1L3, SLC12A2, SLC22A3, SLC25A12, SLC35E3, SLC41A2, SLMAP, SLTM, SMG1, SMU1, SMURF2, SND1, SNRNP70, SNX1, SPATS2,
SPG7, SQSTM1, SRGAP1, SRSF4, SSH1, SSH2, STAU1, STAU2, STK24, STOM, STXBP1, SVIL, SYNE2, SYT1, TACC1, TAF1, TALDO1, TAOK3, TCF12, TET3, TFCP2, TFPI, TGFB2, TGFBI, TGFBR2,
TGOLN2, THRB, THSD7A, TIMM50, TJP1, TKT, TLN1, TM7SF3, TM9SF4, TMEM156, TMEM248, TMEM260, TMEM65, TMOD3, TMPRSS4, TNFSF15, TNPO1, TNPO3, TNRC6A, TOGARAM1, TP63, TPR, TRAF3, TRAM1, TRERF1,
TRIO, TRPC1, TRRAP, TSC2, TSPAN4, TTC19, TTC28, TXNDC12, TXNRD1, UBA2, UBE2G1, UBE2H, UBE2I, UBE2K, UBE2L3, UBTD2, UNK, USP3, UTRN, VCAN, VEZT, VPS13C, VPS29, VPS35L, VPS41,
VPS53, VPS54, VWA8, WARS2, WASF2, WDR35, WDR43, WDR45B, WDR62, WDR72, WSB1, WWC3, WWOX, WWTR1, XRN2, XRRA1, YWHAQ, ZBTB20, ZCCHC8, ZFAND6, ZMYM4, ZNF146, ZNF367, ZNF638, ZNF652

Set: A549 MC1568 10UM 24H
